Gene set: ATG12
Organism: Homo sapiens
Source: Harmonizome dataset CM4AI KOLF21J CRISPRi Gene Perturbation Atlas
Set type: gene perturbation
Association: gene-gene perturbation associations by differential expression of gene A following perturbation of gene B
Measurement: gene expression by RNA-seq
autophagy related 12. Autophagy is a process of bulk protein degradation in which cytoplasmic components, including organelles, are enclosed in double-membrane structures called autophagosomes and delivered to lysosomes or vacuoles for degradation. ATG12 is the human homolog of a yeast protein involved in autophagy (Mizushima et al., 1998 [PubMed 9852036]).[supplied by OMIM, Mar 2008] (NCBI Entrez Gene Database, 9140)

Increased expression (224):
GPAT2, ASB4, FABP12, CLIC5, GCKR, UBE2U, C11orf87, SLC9C2, VWC2L, LPA, PADI4, C6orf163, BTNL8, CHAD, LRRC61, OR11A1, THEMIS, GIP, LHX1, SERPINB4, CRYGA, TMPRSS11E, TRARG1, CYSRT1, NECTIN4,
NANOS3, IGFL3, PAX2, NANOS2, CSTL1, DDN, PRODH2, DRICH1, CELF3, RIMBP2, TRIM15, OLIG3, RNF39, TAS2R19, HBM, TRIM40, MUC20, NPIPA3, TRPC7, CD69, F7, ABCG4, ADAMTSL5, SPINT3, FCRL5,
GABRA6, TUBB8, BATF, OIT3, DRC11L, ASB9, GRAP, OR51M1, UGT2B7, ARL14EPL, LRRN4CL, LTF, PTH, IQUB, PDC, MLN, PNMA6F, C19orf85, H4C14, OR52P1, CFAP276, SEPTIN12, CATSPERZ, GPR33, LRRC3C,
PIWIL1, C1QTNF1, TNFRSF19, DNMT3L, HBA2, WEE2, TSSK4, GJA9, GPR75, HLF, VSX2, WNT11, OLAH, TBX3, PGC, MYH13, TFEC, TLR4, IL6, ZNF575, TMEM235, ADGRE3, HIC1, FAM163A, ANKRD33,
LST1, POTEF, ARMCX6, KCNK9, DEFB134, CACNA2D4, SPEF1, LY96, ITGB7, ANKRD2, SYTL5, TAPBPL, ADAM20, TRAF3IP3, ASTL, FBXO40, KAZALD1, SLC52A1, SLC6A12, ZNF703, ERICH4, IGFBP7, PAGE4, VWA7, CER1,
KRT17, TMEM150B, CYBB, CEACAM16, DNAJC22, CATIP, KCNK15, GPR68, DNAH8, R3HDML, HIGD1C, ORM2, NRSN1, LY6G6D, PRSS22, CD34, TYR, EMCN, CCNA1, C22orf31, GOLGA8N, CYP4A22, SPAG6, TMEM52B, MRGPRX3,
PSG3, KIF12, GCM1, EFCC1, PHOX2A, NLRP3, C5orf46, AMPD1, DCST1, LOXL4, MTHFD1L, UQCRC1, TSLIG3B, IARS1, RETREG2, ZNF574, CTSO, SLC13A5, ADAP2, GLIPR1, PDS5B, NDC80, ZNF536, ZBTB46, PRTFDC1,
AKAP19, C17orf78, GAGE10, COTL1, FAM217A, LIN28B, GPR108, EBI3, ZNF441, TRAPPC8, BLACAT1, SRP19, NSMF, MRPL22, CCHCR1, DGKD, TMEM222, ERRFI1, DNAJC3, INSYN1, NBEAL1, TMED4, NKAP, HSPA2, AHSA1,
RFC3, SPATA2L, SLC25A3, TM7SF3, PSME2, ZNF529, HNRNPA3, NODAL, ORAI2, BRF1, TMC7, COA7, RBM5, CORO2B, BAG6, TRNP1, NOC3L, C15orf40, UROS, VRTN, NUDCD2, AMPH, NKIRAS2, FASTKD2

Decreased expression (113):
UPF1 COL8A2 PPP1R42 MYH3 USP50 ATG12 ART3 TMEM151A FAM161B MAP3K8 GNB3 CD99 SOX7 STKLD1 PSORS1C2 HHEX ACTL8 PNLDC1 TNFRSF13C STOML1 HAS2 CIITA ZSCAN22 SLC3A1 OR2A42
ZNF324B SLC5A8 OR6A2 TNC TMEM123 KCNJ9 LAIR1 CRACR2A BTNL2 BARX1 ACE2 ABTB1 ARG1 ZNF519 NAT2 KCNK2 GAPDHS LDHAL6A ACOX2 CCDC150 STAB1 CA8 TTC7A MIEF2 ECT2L
CSNK1E TBX6 SLC17A7 DNAH1 XG ADAM19 PPRC1 HPS6 U2AF2 AP3S1 CDA SH3BGRL3 COA4 TRAPPC9 RPL29 TRIM2 CCNG1 PAQR9 MCOLN2 WBP2NL KDM4B NCAPG2 CHD2 SEC31B H1-2
TUFM CHN2 H1-1 PSMG2 TSPOAP1 GPSM3 NKIRAS1 ZNF75D IGF1 SEMA3D TYW1 BRSK1 SDCBP ZNF730 KCNK6 NHERF1 DCUN1D1 RBIS CHCHD5 RGN RPUSD2 CACNA2D2 EDIL3 CALML4 RBM42
TBC1D14 BRD8 DNAJB1 PRR5L MCM8 TAFAZZIN CHST9 RELL2 ESRRA TRIM25 ZNF226 OMD HMGCR
